# CRCGN017_MCF10A.TP53.M_24H:I01

Organism: Homo sapiens
Source: Harmonizome dataset Carcinogenome Chemical Perturbation Carcinogenicity Signatures
Set type: small molecule perturbation
Association: gene-small molecule perturbation associations by differential expression of gene following small molecule perturbation
Measurement: gene expression by L1000 assay

o-aminoazotoluene 99.8 um perturbation at 24 h in MCF10A.TP53.M (Carcinogenome)

Increased expression (342):
NUCB2, CCP110, IL1B, CXCL2, SQOR, GLRX, KCTD14, WFS1, NOSIP, EMSY, RSF1, BAD, IER3, MAP3K20, SQSTM1, GAB2, NIT1, IRF9, PTGS2, IL4R, HBA1, UBQLN2, DFFA, MX1, AAMDC,
EIF3G, TRIB1, CKAP4, CTTN, KCTD5, YTHDF1, PRAF2, TXNRD1, DCTN1, ZNF652, STX4, NOD2, FADD, EIF2B4, IL15RA, AGR2, UBE2L6, DPF2, STAT1, RSAD2, IL6, SLC27A3, ISG15, WARS1, PID1,
IL24, GH1, CHAC1, ENTPD1, IDO1, NCK2, SOD2, TENT4A, PPFIA1, TMC5, CLNS1A, CPA4, PARP12, ALAS1, CDCP1, CERK, TLR8, RELB, PYCR1, RASAL1, TBC1D31, SDF2L1, HYI, SPINT1, GARS1,
TECPR2, SCO2, MZB1, CXCR1, DNAJC4, CHIC2, KLC3, FCER1G, ERVMER34-1, TRAPPC6A, APOL1, C2CD2, PMP22, TJAP1, CCNJL, CDPF1, CTSL, KLHDC2, FBLN2, GORASP2, CCR2, PLA2G4A, LOC114841035, CSF3, HMOX1,
FICD, CSF2, GNAZ, WDR13, MNDA, TIMP2, MMP2, CXCL3, ADAM9, OAS2, HYOU1, SNTA1, SPCS2, GDI1, OLFM4, ST6GALNAC4, G0S2, KIAA0930, STIP1, IFI6, UTP14A, CEP72, XAF1, ALPK1, ZHX2,
CCPG1, SLCO4A1, KCNK3, OSBPL2, CREB3L2, FCHSD2, EXOC3, IL1A, IRF7, SLC12A9, RAP1GAP, C4BPA, BTG2, PLA2G7, HSPA2, FAM50A, TLR2, DNAJC17, CXCL11, TIPARP, SLC28A3, PMM2, CYBB, PPME1, ROGDI,
RFNG, CXCL1, KCTD17, LRP10, RIGI, HLA-G, ADAP2, HLA-F, LPGAT1, FPR2, PIM2, ALOX5, YBX3, CDIPT, KCNJ2, PLEKHG6, CDH12, UVRAG, RBP4, CD72, GALNS, TMEM127, TESK1, IFI35, TNFRSF1A,
C2CD3, NOL3, PDXDC1, FCGR3B, CCL2, SIL1, WIPI1, FZD10, KDM6B, SLC25A13, CRISP3, WDR7, LAP3, KIT, PSENEN, RFXANK, HGSNAT, PKN1, ELAPOR1, KCNJ15, GREM1, COA4, ARHGAP44, FUT1, TMEM184B,
GPN2, MYL9, VPREB3, ZC3H12A, SECTM1, EIF2AK3, STC1, RAB36, PSMB9, CANT1, TFE3, GBP1, CDC42EP2, MANF, S100A12, ABCA2, GTF3C1, ASMTL, FOXF1, HCAR3, TPD52L2, ST18, RAB26, TMEM161A, JCHAIN,
HHEX, TNFSF12-TNFSF13, MT1F, EDEM1, IFNGR2, CCS, FCGR1A, TMEM265, TERF2, DSE, FURIN, SARAF, RCBTB2, RAI2, PROCR, DNMT3A, HLA-DMB, PPP2R3B, CXCR2, DNAJB2, BRD9, SLC7A11, ZC2HC1A, SLC2A6, RNASE6,
SLC2A10, IFIT3, RRAGC, TNFSF14, TRIM13, XYLT1, PSMD2, TXNDC15, ADGRE3, PTGS1, NECAB2, KLHL21, SART1, EIF3CL, HSPA1A, CRTC3, UGDH, FGF3, LCN2, ZNF423, ABHD14A, PLBD1, NADK, NTSR2, CD55,
CCL4, SYNE3, PIGR, FFAR3, PTHLH, MMP1, PDZK1IP1, PLA2G12A, SHMT2, FCGR2A, CD101, ZNF764, GDE1, HIP1R, DRAP1, MZT2A, BCORL1, IRX4, ATP2A3, ELAC2, CSH2, ABR, RRBP1, WIF1, APOL3,
IL22RA1, CSHL1, XDH, TSTD1, ABCC8, NXN, ALG3, CSRNP2, TXNL4B, SDC4, CALCOCO1, ZNF358, GAREM1, P4HB, KIF16B, CHPF2, IRF6, HSPA1B, AUP1, TCF20, NDUFS6, FBXL12, CNKSR1, TIMM17B, TAPBPL,
DOK7, FOXK2, SEPHS2, IFI27, INPP5J, OTUB2, CAVIN3, TMEM176B, LPAR3, CHN1, TNFRSF6B, APLP1, NKX2-1, KHDC1L, FOXF2, TEX11, FAT1

Decreased expression (344):
MSMO1, DCK, STMN1, EZH2, CCNB2, C1QBP, CDK1, UBE2C, HOXA5, IARS2, CLPX, SH3D19, UFM1, UQCR10, KIF20A, CDC20, CCNA2, POLE2, PLK1, BID, CDKN3, HMGCS1, CDK7, ANXA2, MAD2L1,
ADH5, IDI1, PARP2, SDHB, GTF2A2, CETP, RFC3, HMGB2, MRPL39, TOP2A, NEK2, KIF4A, INSIG1, EXOSC8, HMGCR, POLA2, THOC7, SESN1, SOAT2, NCAPG2, GADD45B, ACP6, BIRC5, MOCS2, HADH,
XPO1, OXSM, HACD2, CENPN, STAC, HMMR, ZDHHC6, RPA3, RGS2, ZNF274, CYCS, TTK, HJURP, PPP1R8, TSC22D3, SLC35A5, DLGAP5, TACC3, RACGAP1, KHDC4, CKS1B, LDHD, SHCBP1, BTAF1, NSDHL,
PTCD3, CENPA, UBA2, DTYMK, HTRA1, ARPC5, NLRP2B, ITGAE, COQ6, EAPP, ZNF443, LSM3, MIS18A, ANP32E, RPL39L, KIF2C, CEP55, ECD, ALDH7A1, ASF1B, BZW2, COQ3, CENPU, KIF23, POLR2K,
AKAP11, NUP85, GAP43, FRG1, HAUS4, KANSL2, HSD17B11, TRH, PRKCH, PSPC1, GALNT11, UBA3, TPX2, PDHB, ARL6IP1, HSPB1, GEMIN2, PBK, SUCLG2, DARS2, ZNF185, DAAM1, ASPM, MRPL3, TCEAL4,
CRIPT, SEC23A, PSMG1, ACOT2, ITGB3BP, NUSAP1, NPY, POLE3, PAFAH1B3, CKS2, INTS12, CUTC, TBP, PRC1, CASP8AP2, NHERF1, CNIH3, PEX3, NPHS2, HMGN1, ABCE1, MDH1, USPL1, GINS2, ATP5PF,
GPN3, KIAA0586, BCKDHB, UBE2E1, TFB2M, LETMD1, NEIL3, MICU2, NIT2, AURKA, ZWILCH, MRPS16, UBXN8, HOXA1, RPP40, GDI2, LGR4, CDCA3, NDUFB6, STARD13, NMD3, FDFT1, S100A10, TRMO, RMND1,
THYN1, CRYBG1, SMYD2, ZNF26, PCCB, ANGPTL7, MAB21L4, NUP54, CDC23, DCLRE1A, KIF14, FIRRM, SIRAL2, NUP205, METTL18, ACLY, NUS1, FXN, FLNB, ADGRB3, KIF11, PCNT, CLCN5, UIMC1, LAMTOR3,
ALDOC, COMMD10, HDDC2, ZNF23, HOXC6, NUDT21, SPDL1, PLP1, SPAG5, MELK, CTNNAL1, KAT2A, RDH11, ABHD2, CRYL1, THEM6, GHITM, UBAP1, C1QTNF3, GPHN, LBR, KDM3A, TCEAL1, CYP51A1, NRIP1,
ATP5F1C, FBXL4, SELL, FCF1, DDX50, PRPF4, SLC17A1, ATG5, DLAT, GCDH, ADI1, ELOVL6, SSBP1, SPRED2, TSPAN6, UQCRH, LIPT1, SCD, TMPO, POP5, MRPL33, NAT10, GTPBP8, CLIP4, FANCI,
SDHD, CRYZ, LMO7, UQCRC1, DNASE1L3, TTC1, BCL11B, MTRF1, PGK1, TIRAP, HOPX, ERCC6L, ABLIM1, CKAP2, BUB3, CZIB, NT5DC2, ANGPT1, ADGRE5, ZNF211, PLCG1, F2R, NCAPD3, CHEK2, TMEM242,
CAPRIN1, MYZAP, MRPL17, ACY1, SINHCAF, SNUPN, GMDS, YKT6, CBX3, HOXA4, SNRPE, SIGLEC15, PRKD3, ZXDC, PPIH, FANCC, PRPF18, MRPL15, PEX7, ECHDC1, DONSON, HSD17B7, NUDT1, DHCR7, RPP30,
REST, DNAJC9, CCNB1, TMOD3, MCM3, ATP1A4, DHTKD1, CASC3, RANBP9, FBXO5, STAT5B, MNAT1, CSTF3, OARD1, MRPL16, GNL3, PALS2, NPR2, SCML1, EGLN1, CCNC, RGS4, HMGB1, DCTD, GPBP1L1,
GTF3A, EED, ASF1A, RUSC1, WWTR1, COMMD3-BMI1, INTS3, CDC123, ENOPH1, BBS4, RFC4, VCPKMT, TARBP1, TMEM100, SEPTIN7, PSIP1, DAG1, PCNA, NDC1
